Gene set: ALK knockdown 96h HT29
Species: Homo sapiens
Database: Enrichr library L1000 Kinase and GPCR Perturbations
Set type: genes differentially expressed after knockdown, knockout, mutation or overexpression of the named gene
Resource: https://clue.io/

Up-regulated or higher (300):
HS3ST3B1, KCNC3, GPR45, SYT5, VPS16, IFNA2, ZNF391, RPL17, PLSCR2, ZSCAN12, KLF17P1, HMGCR, CCDC9, SAP130, HNRNPD, ATF7, COLQ, CYTH1, RPS12, LINC02249, AAR2, GLRA1, PKDREJ, TNR, PVT1,
HOXD12, RPS15, ZNF75D, POU2F2, OR1F2P, RPL32, ARK2N, NKAPD1, C14ORF56, PIK3C3, ARR3, C12orf43, PSD, CNR1, PCYT1B, ADCY1, ARHGEF4, SNX4, TPSG1, CBLB, ERC2-IT1, MVD, RPS23, WRAP53, LINC00328,
LMO1, BRD7P3, POU6F1, MYEF2, NDST3, WDR7, S100G, DCAF4, SLC66A2, NEU2, OGG1, CD40LG, NSDHL, NUP88, SH2D3C, INPP1, KCNJ14, CACNG3, CRHR2, GRIN2C, KCNJ4, LOC730227, LOC100130741, DLGAP2, GADD45B,
RPL39, TRIM46, CHRNA3, SMIM2, TPGS2, C2CD2, TLX2, BCL2L10, GPR173, RFPL1S, MC3R, VSX1, CACNA1I, MGAT5, EIF5A2, SLC25A30, TEX41, NEURL1, KLK14, CTPS2, PPP4R4, RNF126P1, CST8, LOC284244, PMAIP1,
ZNF35, TEC, BTN2A2, EFCAB6, ADAM18, LOC100506571, HPCAL4, CA5B, FBRS, S1PR2, KIF5C, GRK2, RFC5, KRT33A, CCDC40, PWP2, APOOL, TP53AIP1, RPS27, RAE1, SIX6, KRT84, AMELY, BEGAIN, GDNF,
RPL23A, MVB12B, OR7C1, ST8SIA3, SSUH2, FGD2, LOC646934, BMP8A, RIN3, RPL4, LY6G6E, CACNA1B, ATPAF2, ESPN, USP19, PIWIL1, LCMT2, MYO5A, SNAP91, FGF21, KIF17, DPYSL4, OCLM, IFNA6, SSTR5,
FAM182B, HEXA-AS1, ZNF280A, TRPC7, RDH8, VPS33B, AKIRIN2-AS1, RECQL5, CCL23, OTUD7B, ADCYAP1R1, BRSK2, CDC42EP2, ZKSCAN4, MPPED1, AGRP, KRT19P2, MTHFR, LOC157562, TNNI3K, AGGF1, PRDM9, CRHR1, ID2B, DDX49,
RNF220, TCL6, BAIAP2, TMEM238L, ADAM22, SLITRK2, ADRA1A, SOX30, RGS12, GRTP1, POLR3E, PRMT8, EXOG, RGS7, TESK2, ERCC3, PURG, GDF2, POMT1, CNKSR2, ZNF384, AIRE, GAPDH, TPPP, RBM28,
ELMO2, HEXA, LPAL2, OR12D2, RPL23AP53, DNAH9, GEMIN7, NFKBIB, IGHV5-78, XCR1, EFR3B, RPL21, CFAP410, LHX5, ZKSCAN5, APC2, TUBBP5, DCAKD, DGCR5, IGH, VPS11, RPSA, SAFB2, ETV3, TLL2,
OR2H2, CCDC85C, LOC100130331, LINC00474, KCNC2, ZSCAN5A, NGDN, NKX2-8, SLC35A1, RRS1, NYX, ADGRB3, YIPF1, CYLC1, CAMK2A, NUDC, NCLN, APAF1, ANKS1B, NUP214, GPR25, KLHL1, OR7E19P, SAFB, RBFA,
ST6GALNAC2, ZNF668, DNAH17, EPHA5, MEPE, NTN3, ITPKA, CLDN11, SPDEF, CAMSAP1, EXOSC7, GRM1, RPUSD2, FARS2, AVPR1A, CAMK4, HNF1A, TNFRSF13B, SLC12A4, KDM4A, STAB2, PDX1, PGK2, SLC25A14, DHRS7,
FGF8, CDK5R1, SCAND2P, PRDM10, B3GALT1, KCNG1, ZNF280B, RNF40, XYLB, GPR50, FN3K, RAD21L1, RARB, SLC45A2, ZNF235, ZNF484, KLHL18, RPS3A, CDH20, NECTIN1, ADAM30, LOC100287483, ARL4D, H2AC15, RPL27

Down-regulated or lower (300):
TMED5, PITX3, CCNL2, PHGDH, PKNOX1, PLEKHG6, AMOT, ZNF440, PTGER3, H2AC14, ZBTB48, ABCA11P, MAPK8, TIA1, RPS16, IL12A, MCM3, ECH1, MSR1, BICRA, SMC6, PREB, KRTAP5-9, LGALS13, PAX4,
ELOA2, CC2D1A, HOXB6, GPR135, ZMYM6, C1orf105, OR2J2, ARHGAP35, RPL30, H2BC13, NPY6RP, TNPO2, PPBPP2, MOB1A, C11orf58, ZC3H11A, ELK1, FBXO9, RERE, GP6, RPS20, USP47, DNAJB2, PKN2, TGOLN2,
E2F4, SYDE1, TSPAN31, DIAPH2-AS1, SERPINB10, CDC45, NEK7, UCP1, VGLL3, DESI1, TRMT44, PLEKHA6, INTS5, EDDM3A, USP7, TMEM109, N4BP2L1, MAPK9, KANSL1L, DENND6B, MTRF1L, SMR3A, JUN, DKFZP434C153, CSDC2,
GCNT4, MYCBP, NEMP1, S100A4, RGS11, GART, DUSP6, MAN1A2, N4BP3, BIRC5, FBXL6, GPRIN2, ASPM, RPS28, LGALS4, COL4A4, GNAT3, DOCK6, EXOC6B, CA5A, LRRC31, MTOR, DBF4B, DIS3, KCND1,
INTS3, SLC66A3, PRKN, ST6GALNAC4, CEBPB, ADRB1, MRPL20, DCUN1D2, CMKLR2, MYOZ3, ASF1B, DRP2, MAP3K12, CDH8, CTF1, MIA2, ANO2, CXCR3, LRP6, MRPS7, PKMYT1, SOS1, JAK3, GYPA, MRPS14,
NAIP, POU3F4, USP34, FLJ11292, BCO1, ZNF221, CHRD, CPS1-IT1, IPO9, KLRC4, TAL1, PHKG1, ABCD2, CTDSP1, ACSL6, SLC7A4, NOS1, FAM149B1, SYCP1, GH2, RPS19, ABCB6, PRICKLE3, LMNB2, FASLG,
ATF1, PDE3A, GPR137, TMEM50A, LOC57399, ARHGEF16, EML3, GLYR1, RNF11, SEL1L, HSPB1, SH3BP2, PRPS1L1, LATS1, KLF8, PRO2012, ACVR1B, CNTRL, DKFZP547G183, CEP350, TRPV1, TAAR3P, CASP8AP2, CRK, TRIM10,
SLC22A2, ROCK2, TOMM70, CLTC, PYCR3, PTPRJ, ATF7IP, UBE2L3, ARSA, IFNA17, MYO7B, MASP1, SCN10A, SNRPD3, RBM8A, ICMT, ANK1, EPB41, MTHFD2, KSR1, MYH15, DCLRE1B, CD8B, KCNJ12, SLC16A3,
ATF6, TRPM3, PYCR1, CDC25B, TAS2R7, ARSD, PARD6B, CYCS, RPS29, YY2, TMCO1, ABCB11, H2BC17, TAS2R10, PHLPP2, FABP5, PCMT1, RHD, YIPF2, TCP10L, CCHCR1, C3orf36, GNRHR, CCDC144A, PIK3R4,
DNM2, PTPN1, YIPF6, GUCA1B, OBP2A, NUP85, NEU3, TUG1, PPM1F, C10orf95, ADRA1D, MAP3K14, CAT, H3-3B, PARP1, RHCE, KLRA1P, LRRN2, GNRH1, TLE1, AVIL, EIF4G2, OPRM1, RABEP1, RPS6,
KIF24, NUP93, KRT8, ZNF385D, ANAPC13, MCPH1, WNT3, FAABTP, PRKAA1, WNK1, POM121L9P, NCR3, MYH8, TNN, GNG13, ZNHIT2, RPL13A, MRPS16, TROAP, KLHL21, ITGAE, SIM1, CYP2U1, CCR3, CCZ1,
DIAPH3, IL26, CASR, TULP2, TMPRSS5, KIF21B, TP53I11, PXN, INSL3, SLC7A2, HTR1D, TARBP1, TTC21B, LY6G5C, TBX5, DHX34, SLC38A4, SIRT4, EPOR, SMAD6, MRPL40, ARHGAP28, LMAN2, SRC, EZH2
